# LJP008 A549 24H-belinostat-0.04

Organism: Homo sapiens
Source: Enrichr library LINCS L1000 Chem Pert
Set type: genes differentially expressed after treatment with a drug or compound
Resource: https://clue.io/

Up-regulated or higher (13):
TACSTD2, DKK3, FABP7, MAFF, CLU, IER5, ADGRG6, FOXO4, VAT1, CADM1, IGF2R, GADD45B, NDRG1

Down-regulated or lower (7):
PUDP HSPH1 PYCR1 MAGEA6 H2BC12L JADE2 STEAP1
